Gene set: quinisocaine-4207
Species: Homo sapiens
Database: Harmonizome dataset CMAP Signatures of Differentially Expressed Genes for Small Molecules
Set type: small molecule perturbation
Association: gene-small molecule associations by differential expression of gene following small molecule perturbation
Measurement: gene expression by microarray

Increased expression (100):
MST1, RAPGEF2, SLC7A11, CXCL5, NPHS2, WNT5B, ETNK2, HLF, WSB1, TRA2A, GNG7, DPF1, IL6, NR4A2, IL18RAP, BBC3, ARHGEF2, DNAJB9, COX6A2, INHBA, MAP7, CXCL2, SAMD4A, NTNG1, CXCL8,
GOLGA8A, CD58, GABARAPL1, TRIB3, ALOX5AP, SETDB1, RPLP2, CCDC186, NFKBIL1, ZBTB20, SMAD4, STC1, FEZ1, THOC5, SERPINB2, AKAP5, PPP2R2B, DDIT4, PLEKHO1, CTC1, VHL, LRRFIP1, CRHR2, PDE4DIP, RPS3A,
DOHH, EFEMP2, LDLR, NUPR1, HERPUD1, H4C3, RAB36, LHX3, ALDH3B2, CYTH3, CCNG2, KDM7A, PDLIM5, RGS4, ABCC6, MTRF1L, RUFY3, TBC1D8, PRB1, PARP6, DENND3, MRTFA, TM4SF4, HIPK3, BAZ2A,
ACOT11, TMEM50B, TLE4, HOMER3, PCDH11X, GLRX, FRMD4A, IFFO1, MAGI1, TNFAIP3, STC2, LYRM9, EGR1, CDC14B, CPN2, OTOR, MEP1B, ALDOB, KCNAB1, NYNRIN, DDIT3, MANF, HLA-DQB1, SLC5A2, ICAM1

Decreased expression (98):
ABCB8 ACE ADAM2 AEN AXIN1 BFSP1 C1R C22orf46P C8A CAPN15 CASP5 CBX8 CD70 CDT1 CMKLR2 CNN1 CTSD DDN DLK2 DSPP EBF2 EPHB6 FKBP5 FSD1 GLS2
GNA14 GSTA3 GTF2I H2AC15 H2BC15 HOXA6 IL17RB IRF2BP1 ITGB7 KANSL3 KLF13 KMT5A KRT15 KRT20 KYAT1 LIME1 LOC100287590 LOC157562 LPAR4 LTC4S MBTPS2 METTL16 MFSD12 MGP MICAL1
MLYCD MN1 MRAS MRPS18C MTA2 MTCP1 MYLIP MYO1F NBEAL2 NDP NRSN2 NTSR1 OR2F1 PACSIN3 PADI1 PCDH12 PLXNA3 PRR7 RAPGEFL1 RNF126P1 RSPH14 S1PR1 SCAMP4 SCEL SIDT1
SLC67A1 SLC9A2 SLN SNHG3 SNRPN SOX12 SSBP3 TEDC2 TENM4 TESPA1 TFAP4 TGFBRAP1 TIMP4 TINAGL1 TMPRSS4 TNFSF12 TOR4A TRMT9B TTLL1 XAB2 XRCC3 ZNF408 ZNF629
